Organism: Homo sapiens
Source: Harmonizome dataset LINCS L1000 CMAP Signatures of Differentially Expressed Genes for Small Molecules
Set type: small molecule perturbation
Association: gene-small molecule associations by differential expression of gene following small molecule perturbation
Measurement: gene expression by L1000 assay

Increased expression (37):
- CD24 (CD24 molecule)
- SLPI (secretory leukocyte peptidase inhibitor)
- DCN (decorin)
- CNPY3 (canopy FGF signaling regulator 3)
- CHAC1 (ChaC glutathione specific gamma-glutamylcyclotransferase 1)
- CRIP1 (cysteine rich protein 1)
- BCAM (basal cell adhesion molecule (Lutheran blood group))
- COL18A1 (collagen type XVIII alpha 1 chain)
- VEGFA (vascular endothelial growth factor A)
- MSLN (mesothelin)
- PTGIS (prostaglandin I2 synthase)
- REEP1 (receptor accessory protein 1)
- KCNK1 (potassium two pore domain channel subfamily K member 1)
- KIF5C (kinesin family member 5C)
- DDIT4 (DNA damage inducible transcript 4)
- NUP210 (nucleoporin 210)
- GADD45B (growth arrest and DNA damage inducible beta)
- RARRES1 (retinoic acid receptor responder 1)
- ASNS (asparagine synthetase (glutamine-hydrolyzing))
- FOLR1 (folate receptor alpha)
- CXADR (CXADR cell adhesion molecule)
- MAOB (monoamine oxidase B)
- ADO (2-aminoethanethiol dioxygenase)
- MATN2 (matrilin 2)
- LXN (latexin)
- KAZN (kazrin, periplakin interacting protein)
- KRT5 (keratin 5)
- ACKR3 (atypical chemokine receptor 3)
- TSC22D3 (TSC22 domain family member 3)
- TMSB15A (thymosin beta 15A)
- S100A8 (S100 calcium binding protein A8)
- 1060P11.3
- NUPR1 (nuclear protein 1, transcriptional regulator)
- CD200 (CD200 molecule)
- KRT7 (keratin 7)
- LAMA3 (laminin subunit alpha 3)
- GSTM3 (glutathione S-transferase mu 3)

Decreased expression (38):
ADRB2, ASPH, BID, CCL2, CD36, CHIC2, COQ8A, CTSC, DCLK1, DLX2, DUSP6, EGFR, ELK3, EPHA3, EREG, FABP4, FGF13, FOSL1, GATA3, GLIPR1, GPNMB, HHEX, HLA-DQA1, IGF2BP3, LAPTM5,
LRIG1, MGLL, NTRK2, PON2, PTPRC, SASH1, SERPINA1, SMURF2, SPRY2, TFF3, TLR4, TM4SF1, TNFRSF11B

Gene set: BRD-K85402309_dovitinib_HS578T_3_h_1.11_um
